Organism: Homo sapiens
Source: Harmonizome dataset Tahoe Therapeutics Tahoe 100M Perturbation Atlas
Set type: drug perturbation
Association: gene-drug perturbation associations by differential expression of gene following drug perturbation
Measurement: gene expression by RNA-seq

Increased expression (100):
LMO7, STS, PHF3, CYP3A5, CTNNB1, MYO1E, TMC5, FOS, SLC12A2, DNAJC15, CEMIP, SEPTIN9, VMP1, MX1, ANXA2, MACC1, IGFBP3, NFKBIZ, UBR1, STAT3, SPTBN1, MCL1, EFNB2, ERN1, STK24,
RAD51B, ZSWIM6, FTH1, BICRAL, DIAPH1, CDHR2, ALCAM, SAMD12, TSC22D1, HIVEP2, CCNL1, N4BP2L2, VEGFA, CYSTM1, SOD2, TNFAIP3, GK, MYH9, RIGI, TSHZ2, AFF1, ITGA6, ERBIN, SPTAN1, ARL15,
MAP3K5, ITPKC, HUWE1, CRIM1, AKAP13, MLPH, EXOC4, MAML2, SH3PXD2A, KIAA1217, ARIH1, NCEH1, EIF3A, XDH, KIF16B, RHPN2, CORIN, SETX, PLAUR, RAPGEF2, AREG, OCLN, POU2F2, TNIK, TRIO,
RBM47, COG3, ZHX2, BAIAP2L1, DPP4, PPP1R15A, TPM3, DNAJB14, SCARB1, FOXO1, CAMK1D, PADI1, IMMP2L, DUSP10, ECE1, JAK1, GPCPD1, AKAP11, GSPT1, RASEF, SMARCA2, NUP58, KDM4C, EGR1, WEE1

Decreased expression (100):
- TPT1 (tumor protein, translationally-controlled 1)
- HSP90B1 (heat shock protein 90 beta family member 1)
- GAPDH (glyceraldehyde-3-phosphate dehydrogenase)
- HSPA5 (heat shock protein family A (Hsp70) member 5)
- HLA-B (major histocompatibility complex, class I, B)
- PTMA (prothymosin alpha)
- B2M (beta-2-microglobulin)
- H1-0 (H1.0 linker histone)
- TMSB10 (thymosin beta 10)
- PARP14 (poly(ADP-ribose) polymerase family member 14)
- TXNIP (thioredoxin interacting protein)
- C6orf132 (chromosome 6 open reading frame 132)
- PERP (p53 apoptosis effector related to PMP22)
- UBC (ubiquitin C)
- IFI6 (interferon alpha inducible protein 6)
- SCD (stearoyl-CoA desaturase)
- HLA-C (major histocompatibility complex, class I, C)
- RPL35A (ribosomal protein L35a)
- AP3B1 (adaptor related protein complex 3 subunit beta 1)
- RHOBTB3 (Rho related BTB domain containing 3)
- AHNAK (AHNAK nucleoprotein)
- MBNL2 (muscleblind like splicing regulator 2)
- RPL34 (ribosomal protein L34)
- RPS24 (ribosomal protein S24)
- ZKSCAN1 (zinc finger with KRAB and SCAN domains 1)
- RRBP1 (ribosome binding protein 1)
- FTL (ferritin light chain)
- HLA-E (major histocompatibility complex, class I, E)
- IFI27 (interferon alpha inducible protein 27)
- RPL23 (ribosomal protein L23)
- WSB1 (WD repeat and SOCS box containing 1)
- BTBD9 (BTB domain containing 9)
- LYZ (lysozyme)
- LOC112694756 (uncharaterized LOC112694756)
- PDIA3 (protein disulfide isomerase family A member 3)
- MT2A (metallothionein 2A)
- ENO1 (enolase 1)
- PTBP3 (polypyrimidine tract binding protein 3)
- ERO1A (endoplasmic reticulum oxidoreductase 1 alpha)
- EPCAM (epithelial cell adhesion molecule)
- TOP2A (DNA topoisomerase II alpha)
- RPL7L1 (ribosomal protein L7 like 1)
- NCOR1 (nuclear receptor corepressor 1)
- HDLBP (high density lipoprotein binding protein)
- EIF1 (eukaryotic translation initiation factor 1)
- PDIA4 (protein disulfide isomerase family A member 4)
- RPLP1 (ribosomal protein lateral stalk subunit P1)
- PABPC1 (poly(A) binding protein cytoplasmic 1)
- ATP1B1 (ATPase Na+/K+ transporting subunit beta 1)
- H3-3B (H3.3 histone B)
- RNF213 (ring finger protein 213)
- ZMYM2 (zinc finger MYM-type containing 2)
- RPL19 (ribosomal protein L19)
- RUNX1 (RUNX family transcription factor 1)
- SLC38A1 (solute carrier family 38 member 1)
- ABLIM1 (actin binding LIM protein 1)
- RBM39 (RNA binding motif protein 39)
- RPS8 (ribosomal protein S8)
- ARL6IP1 (ARL6 interacting reticulophagy regulator 1)
- NF1 (neurofibromin 1)
- ARHGAP5 (Rho GTPase activating protein 5)
- TM4SF1 (transmembrane 4 L six family member 1)
- HLA-A (major histocompatibility complex, class I, A)
- P4HB (prolyl 4-hydroxylase subunit beta)
- PRRC2C (proline rich coiled-coil 2C)
- PAN3 (poly(A) specific ribonuclease subunit PAN3)
- S100A10 (S100 calcium binding protein A10)
- HCN1 (hyperpolarization activated cyclic nucleotide gated potassium channel 1)
- RPL12 (ribosomal protein L12)
- PARP4 (poly(ADP-ribose) polymerase family member 4)
- CANX (calnexin)
- RPL26 (ribosomal protein L26)
- ANKRD10 (ankyrin repeat domain 10)
- RNF149 (ring finger protein 149)
- MUC20 (mucin 20, cell surface associated)
- CALR (calreticulin)
- S100A6 (S100 calcium binding protein A6)
- MKI67 (marker of proliferation Ki-67)
- RPS19 (ribosomal protein S19)
- KLF6 (KLF transcription factor 6)
- KDM3A (lysine demethylase 3A)
- GNAS (GNAS complex locus)
- B4GALT5 (beta-1,4-galactosyltransferase 5)
- CSTB (cystatin B)
- RPLP0 (ribosomal protein lateral stalk subunit P0)
- TMSB4X (thymosin beta 4 X-linked)
- TPI1 (triosephosphate isomerase 1)
- NT5C3A (5'-nucleotidase, cytosolic IIIA)
- BIRC6 (baculoviral IAP repeat containing 6)
- P4HA1 (prolyl 4-hydroxylase subunit alpha 1)
- SREBF2 (sterol regulatory element binding transcription factor 2)
- IFIH1 (interferon induced with helicase C domain 1)
- DLG1 (discs large MAGUK scaffold protein 1)
- RPL11 (ribosomal protein L11)
- GOLGA4 (golgin A4)
- MT1X (metallothionein 1X)
- RPL37 (ribosomal protein L37)
- FNDC3A (fibronectin type III domain containing 3A)
- LY6E (lymphocyte antigen 6 family member E)
- VDAC1 (voltage dependent anion channel 1)

Gene set: Lipoic acid_COLO 205
Lipoic acid perturbation in COLO 205 cell line (Tahoe Therapeutics)
